# ATP5F1C

Organism: Homo sapiens
Source: CM4AI KOLF21J CRISPRi Gene Perturbation Atlas, Harmonizome

Up-regulated genes (206):
A1CF, ABCC11, ABI3, ACADL, ADAD2, ADAM21, ADAP1, ADCY4, ADH1A, AFG3L2, ALOXE3, ALX1, AMDHD1, ANAPC2, ANKRD33, APBB3, ARMCX6, ASB14, ASH1L, ATP2B3, AXIN1, BABAM1, BCO2, BDKRB2, BIK,
BNC1, C11orf86, C13orf46, C1orf116, C1orf53, C1QTNF3, C2CD4D, C3orf22, C7orf57, CABP7, CBARP, CCNA1, CCT3, CEP44, CFP, CGB7, CHCHD5, CHRNA10, CIB2, CIMAP2, CLEC6A, CLPSL2, CNTNAP3C, CPM, CRACDL,
CREB5, CRYGN, CSF1, CYP4A22, DERA, DGAT2L6, DNAI2, EFCAB9, EGFL6, EIF2S2, EMP1, ENPP3, EPHX2, ERFL, ETNPPL, EXD1, FAM167A, FAM228A, FAM240A, FCMR, FGF7, FKBP2, FOXG1, GALR3, GATA3,
GATA5, GGH, GLUD2, GPR162, GPR179, GPR20, GRHL2, GTSF1, GUCY2D, HAPSTR2, HBA1, HDAC5, HEPACAM, HES2, HES4, HLA-DMB, HMX3, HPS6, HSD11B1, HTR3E, IDO2, IL15RA, IL22RA1, IRX1, JPT1,
KCNS1, KIF25, KIRREL2, KLHL35, LEP, LHX2, LHX6, LY86, MAB21L2, MAN2A2, MANSC4, MC1R, MEIKIN, METAP2, MFGE8, MRPL53, MYADML2, MYOT, MZT2B, NBPF8, NIBAN2, NPDC1, NPNT, NWD2, NXNL1,
OR14A2, OTX1, PADI1, PCDHGA3, PGM5, PHETA1, PHOX2A, PIRT, PLAT, PLK5, PLN, PLPPR2, PPP1R9B, PRB2, PSME2, PSME4, PTCRA, PTPRS, PYDC1, RAD54L, RASA4, RFPL3, RNF10, RNF128, RP1L1,
RPL12, RPL9, RPLP1, RPSA, RSPH4A, RSPH9, RUSF1, SAMD4A, SAPCD1, SFTA2, SH3KBP1, SHMT2, SLC22A6, SLC25A41, SLC29A4, SLC2A2, SLC44A5, SLC46A2, SMIM17, SMIM41, SMIM45, SNX21, SORBS2, SOX7, SPARCL1,
SPATA20, SPATA22, SPATA9, SPRR2F, SUSD2, SVOP, TAS2R30, TBC1D3L, TCAP, TCN1, TM4SF20, TMEM119, TMEM128, TMPRSS11E, TMPRSS4, TMPRSS7, TRIM73, TRPM5, UPB1, VSIG1, VSTM1, VSTM2L, VSTM4, WDR41, WDR74,
WDR93, WFDC1, WNT9A, ZNF593OS, ZNF658, ZNF750
